LJP006 SKBR3 3H-AZD-7762-10
Homo sapiens, Enrichr library LINCS L1000 Chem Pert

Set type: genes differentially expressed after treatment with a drug or compound
Resource: https://clue.io/

Up-regulated or higher (55):
IGF2BP3, SLAMF7, KMO, TES, HPGD, ASPM, XIST, CXCL13, AURKA, BASP1, BZW2, PDCD4, CD40, CCL20, PON3, MARCKS, TOP2A, BPHL, NAV2, PDE4B, LDLR, COL11A1, KIF14, KIF20A, TNS3,
SLC35A3, ADAMDEC1, IL7R, CAV1, APOBEC3B, TPD52, MAGEA3, PDGFRL, ERBB2, SRRM2, TCF7L2, BIRC3, YKT6, IKZF1, PLK1, NFKBIA, FOXJ3, FYN, CCL5, SPTSSA, MAGEA6, HAL, CTSK, EAPP, TUBB2A,
GPNMB, ZFP36, EFEMP1, CHN1, CXCL9

Down-regulated or lower (67):
- ABCA8 (ATP binding cassette subfamily A member 8)
- ACTA2 (actin alpha 2, smooth muscle)
- ADIRF (adipogenesis regulatory factor)
- AGTR1 (angiotensin II receptor type 1)
- AKR1C1 (aldo-keto reductase family 1 member C1)
- AKR1C2 (aldo-keto reductase family 1 member C2)
- AKR1C3 (aldo-keto reductase family 1 member C3)
- ASMTL (acetylserotonin O-methyltransferase like)
- ASPH (aspartate beta-hydroxylase)
- BGN (biglycan)
- BHLHE41 (basic helix-loop-helix family member e41)
- CAMK2N1 (calcium/calmodulin dependent protein kinase II inhibitor 1)
- CCL2 (C-C motif chemokine ligand 2)
- CCN3 (cellular communication network factor 3)
- CCND1 (cyclin D1)
- CD99 (CD99 molecule (Xg blood group))
- CDKN2A (cyclin dependent kinase inhibitor 2A)
- COMP (cartilage oligomeric matrix protein)
- CPE (carboxypeptidase E)
- CXCR4 (C-X-C motif chemokine receptor 4)
- DDX3Y (DEAD-box helicase 3 Y-linked)
- DNAJB1 (DnaJ heat shock protein family (Hsp40) member B1)
- DUSP4 (dual specificity phosphatase 4)
- EDNRB (endothelin receptor type B)
- EIF1AY (eukaryotic translation initiation factor 1A Y-linked)
- ELN (elastin)
- FAS (Fas cell surface death receptor)
- FCER1A (Fc epsilon receptor Ia)
- FHL2 (four and a half LIM domains 2)
- FOS (Fos proto-oncogene, AP-1 transcription factor subunit)
- GATA2 (GATA binding protein 2)
- GDF15 (growth differentiation factor 15)
- GJA1 (gap junction protein alpha 1)
- GPX3 (glutathione peroxidase 3)
- HES1 (hes family bHLH transcription factor 1)
- HGF (hepatocyte growth factor)
- INHBB (inhibin subunit beta B)
- JADE2 (jade family PHD finger 2)
- JAG1 (jagged canonical Notch ligand 1)
- KAZN (kazrin, periplakin interacting protein)
- KDM5D (lysine demethylase 5D)
- KRT5 (keratin 5)
- LYZ (lysozyme)
- MAT2A (methionine adenosyltransferase 2A)
- NPY1R (neuropeptide Y receptor Y1)
- NR4A2 (nuclear receptor subfamily 4 group A member 2)
- NT5DC2 (5'-nucleotidase domain containing 2)
- PCCB (propionyl-CoA carboxylase subunit beta)
- PIP5K1B (phosphatidylinositol-4-phosphate 5-kinase type 1 beta)
- PLAT (plasminogen activator, tissue type)
- POSTN (periostin)
- RARRES1 (retinoic acid receptor responder 1)
- RBP1 (retinol binding protein 1)
- RPS4Y1 (ribosomal protein S4 Y-linked 1)
- SERPINA1 (serpin family A member 1)
- SPON1 (spondin 1)
- STK38L (serine/threonine kinase 38 like)
- TAX1BP3 (Tax1 binding protein 3)
- TCAF1 (TRPM8 channel associated factor 1)
- TEK (TEK receptor tyrosine kinase)
- TGM2 (transglutaminase 2)
- TM4SF1 (transmembrane 4 L six family member 1)
- TMEM47 (transmembrane protein 47)
- VCAN (versican)
- WSB2 (WD repeat and SOCS box containing 2)
- YBX3 (Y-box binding protein 3)
- ZEB2 (zinc finger E-box binding homeobox 2)
